Set: Methotrexate-27 mg/kg in Corn Oil-Rat-Liver-0.25d
Species: Rattus norvegicus
Database: Enrichr library DrugMatrix
Set type: genes differentially expressed in rat or human cells and tissues after a compound
Resource: https://ntp.niehs.nih.gov/drugmatrix/

Up-regulated or higher (293):
A2m Abcc6 Abhd14b Acaa1b Acad8 Acsl4 Acy1 Adh1c Afg3l2 Ahcy Ak3 Akr1c14 Ammecr1l Apcs Apoa1 Apoe Arg1 Aspg Tat Atp1b1 Atp5f1d Atp5mc1 Atp5mc3 Atp5pb Atp6ap2
Atp6v1h Azgp1 Bckdhb Bet1 Bola1 Bsg Btf3 Bzw1 C18h18orf32 C1h11orf58 C1qb C1qbp Ca3 Cbs Ccdc47 Cd302 Cdc42 Cdc50a Cdo1 Cebpa Cert1 CES5 Cfap20 Ciapin1 Cideb
Cisd1 Cisd3 Cldn3 Clk4 Cmbl Cmpk1 Coa5 Col18a1 Col4a1 Copa Cops9 Cox7a2l Cp Cpt2 Creg1 Csde1 Ctsl Ctss Cycs Cyp7a1 Dazap1 Dcn Ddx1 Ddx6 Desi2
Dgat2 Dhdds Dhrs1 Uox Egfr Eif2s1 Eif2s2 Eif3g Eif4a1 Enpp2 Esd Exosc5 F5 Fam98a Fbxo21 Fdft1 Fkbp11 Fkbp5 Fmo1 Fmo3 Fmo5 Ftcd G0s2 Gamt Gc
Gda Gdi2 Glyatl2 Gnmt Grpel1 Guk1 Gys2 Hacl1 Herpud1 Hmgcr Hprt1 HSD3B Hspa8 Hspb8 Hspe1 Idh3g Igfbp3 Il6r Il6st Immt Ipo7 Itih3 Itpa Ivns1abp Jade1
Jagn1 Kdelr1 Kdelr2 Kgd4 Klc4 Klf15 Klf9 Pnp Lcat Lmbrd1 LOC100912041 LOC679725 Lrp3 Lrpprc Lyve1 Macrod1 Manf Mat1a Mcee Mdh1 Mfsd2a Mgst1 Mpnd Mpst Mrfap1
Mrnip Mrpl11 Mrpl15 Mrpl17 Mrpl18 Mrps24 Msmo1 Mtarc1 Mtarc2 Mtch2 Myadm Myd88 Myo1b Ndufa5 Ndufb8 Ndufs7 Nedd4 Nedd8 Nipsnap1 Nit1 Npm1 Nr1i2 Nrbp2 Nudt21 Orm1
Osbpl9 P4ha2 Pah Pawr Pccb Pcsk6 Pfkfb1 Pgam1 Pkp2 Plpp3 Pnpla2 Pold4 Polg2 Pon1 Ppa1 Ppif Ppp1cc Ppp1r3c Ppp2r1b Ppp3r1 Prdx2 Prkar2a Prodh1 Psma6 Psmb7
Psmc5 Psmg1 Ptgis Ptgr1 Pttg1ip Rab29 Rab3ip Rarres2 Rcl1 Rdh16 Retreg1 Retsat RGD1561181 RGD1563521 RGD1564906 Rnf139 Rpl10a Rpl23 Rpl39 Rpl6 Rps10 Rps19 Rps3a Rps6 Rraga
RT1-Da Samm50 Sar1b Sdhb Sds Sec11a Sec22b Selenow Sephs2 Serp1 Serpina10 Serpina11 Serpina3c Serpina3n Serping1 Slc25a20 Slc25a3 Slc25a33 Slc27a2 Slc2a2 Slc37a4 Slc4a4 Smim14 Spcs3 Sptbn1
Srm Stap2 Stard10 Stat2 Stat3 Stbd1 Stt3b Sult1a1 Sult1b1 Sult1e1 Tcp1 Tfrc Thada Timm17a Tmed2 Tmed7 Tmed9 Tmem126a Tmem14c Tmem176a Tmem256 Tmem38b Tmem50a Tmem97 Tmub1
Tob2 Tor1a Tp53i13 Tprg1l Tsku Ube2b Ubl4a Urah Uso1 Usp2 Usp5 Vdac2 Vps29 Wfdc2 Yrdc Zfp189 Zfp354a Zfp36

Down-regulated or lower (307):
Dapk1, Etfb, Ugdh, Acsl1, Avpr1a, Rpl32, Prdx1, Fam162a, Ldhal1, Gars1, Nme3, Ctsf, Adi1, Fahd2a, Echdc2, Rps17, Cd74, Ang, Ugp2, Foxa3, Abhd2, Vtn, Hnrnpm, Inmt, Atp5f1c,
Shfl, Atp5f1a, Rnls, Smad5, C13h1orf115, Fetub, Hrg, Kmo, Cd14, Mrpl43, Park7, Cela1, Ces1e, Me1, Faap24, Cpt1a, Dnpep, Nt5e, Acat1, LOC302085, Stmn1, Tmem150a, Stac3, SULT1C1, Mal2,
Mrps5, Lipc, Akr1d1, Fth1, Gckr, Kcna2, Cavin3, Fads1, Popdc2, Cyp51, Cyp3a23-3a1, Gbe1, Aox1, Comt, Slc39a8, Nfe2l2, Ugt2b15, Slc25a25, Tsc22d1, Slc10a1, Zfp36l1, Plekhb1, Apoc1, Rpsa, Agxt2,
Lhpp, Slc16a1, Clu, UGT1A6, Cyp2c22, Fbp1, Use1, Crot, Vps51, Rbbp7, Perp, Map2k5, Cyp2e1, Psme2, Cib2, Srd5a1, Pklr, Anp32a, Pigr, Fgb, Parp16, Sert1, Nr1h3, Stmp1, Upb1,
Shmt2, Cyp8b1, Nsdhl, Tacr1, Pck1, Ywhah, Cth, Cyp2c6, Rps8, C1s, Alad, Enpp3, Rdh7, Abtb2, Asgr1, Osgin1, Gclm, Rcbtb2, Pts, Abcb11, Fabp1, Insig2, Pmvk, Fads2, Fabp7,
Mpc1, Pgap6, Kank1, Gjb1, Rrp7a, Ccl6, Clta, Tgoln2, Rpl29, Icam1, Hal, C9, Pcsk7, Adtrp, Acox2, Sc5d, Aadat, C4bpa, S100b, Hmgcs1, LOC120101643, Maob, Cyb5a, Tollip, Lage3,
Aldh6a1, Tubb4b, Dram2, Akr1a1, Baat, Pnrc1, Gldc, Pemt, Ctsc, Cyp2c11, Slc19a2, Tmbim6, Sigmar1, Ghdc, Nrep, Rab38, Ebpl, Akap4, Acly, Ces1c, Nptxr, Cyp3a18, Mgat4b, Carhsp1, Dync1li2,
Lamp2, Gsta2, Ubl3, Slc25a30, Rnase4, Dio1, Aifm1, Uqcrh, Kynu, Scp2, Cnppd1, Cpb2, Cyp4f6, Rbm8a, Tpsb2, St3gal6, Cyp2a2, Abcc2, Fbxw5, Tgm2, LOC120102456, Dpys, Akr7a3, Ppp4r3a, Terf2ip,
Ehhadh, Bcap31, Cept1, Capn15, Depp1, C3, Man1a1, Slc22a18, RGD1565157, Cyp2f4, Gcgr, Cxcl12, Kti12, Scn4a, Pgrmc1, Rbp1, Rida, Tmem205, Hp, Plbd1, Havcr1, Prdx4, Vegfa, Nlgn2, Ppdpf,
Ei24, Tnf, Pxmp2, Cdh1, Hibadh, Mag, Rps20, Hmga2, Banf1, Gucy1b2, Khk, Isca2, Nipsnap3a, Tmem135, Crym, Prpsap2, Gstt3, Pabir1, Adh4, Ddc, Clpx, Apoa2, Asic3, Smagp, Ephx1,
G6pc1, Id2, Kat2b, Sod1, Cpn1, Gstm1, Gsta3, Sult2a1, Adora3, Rai14, Prelid1, C2, Glod5, Amacr, Ibsp, Hhex, Inhbe, Akr1c3, Pgrmc2, Id3, Hao2, Pon2, Acta2, Rnf130, Pecr, Oaf,
Psmb4, Lgals8, Tcea3, RGD1565889, Serpini2, Grhpr, Slc39a4, Ndufv2, Ninj1, Mmp2, Katnbl1, Decr1, Mgat3, Ankrd13c, Chst10, Vrk3, Tagln2, Gsr, Fbxo9, Fzd5, P4hb, Dusp2, Txn1, Znrf1, Slpi,
Aadac, Itih4, Sars1, Mif, Cpq, Hadh
